Gene set: CRCGN014_HEPG2_24H:P10
Species: Homo sapiens
Database: Harmonizome dataset Carcinogenome Chemical Perturbation Carcinogenicity Signatures
Description: dieldrin 40.6 um perturbation at 24 h in HEPG2 (Carcinogenome)
Set type: small molecule perturbation
Association: gene-small molecule perturbation associations by differential expression of gene following small molecule perturbation
Measurement: gene expression by L1000 assay

Increased expression (15):
- MAP7 (microtubule associated protein 7)
- PPARG (peroxisome proliferator activated receptor gamma)
- CCNF (cyclin F)
- ADRB2 (adrenoceptor beta 2)
- INPP4B (inositol polyphosphate-4-phosphatase type II B)
- CHMP6 (charged multivesicular body protein 6)
- PPP1R13B (protein phosphatase 1 regulatory subunit 13B)
- HERC6 (HECT and RLD domain containing E3 ubiquitin protein ligase family member 6)
- DENND2D (DENN domain containing 2D)
- KCNK1 (potassium two pore domain channel subfamily K member 1)
- P4HTM (prolyl 4-hydroxylase, transmembrane)
- CYCS (cytochrome c, somatic)
- SFTPB (surfactant protein B)
- INPP1 (inositol polyphosphate-1-phosphatase)
- TIAM1 (TIAM Rac1 associated GEF 1)

Decreased expression (20):
- TARBP1 (tRNA guanosine 2 -O-methyltransferase TARBP1)
- HMGCS1 (3-hydroxy-3-methylglutaryl-CoA synthase 1)
- ITGAE (integrin subunit alpha E)
- OXA1L (OXA1L mitochondrial inner membrane insertase)
- ITFG1 (integrin alpha FG-GAP repeat containing 1)
- GOLT1B (golgi transport 1B)
- IARS2 (isoleucyl-tRNA synthetase 2, mitochondrial)
- ST6GALNAC2 (ST6 N-acetylgalactosaminide alpha-2,6-sialyltransferase 2)
- LSM6 (LSM6 homolog, U6 small nuclear RNA and mRNA degradation associated)
- RNF167 (ring finger protein 167)
- CASP7 (caspase 7)
- IDH1 (isocitrate dehydrogenase (NADP(+)) 1)
- AKR7A2 (aldo-keto reductase family 7 member A2)
- BNIP3 (BCL2 interacting protein 3)
- TLR4 (toll like receptor 4)
- CNDP2 (carnosine dipeptidase 2)
- DUSP6 (dual specificity phosphatase 6)
- NFKBIA (NFKB inhibitor alpha)
- ZNF586 (zinc finger protein 586)
- LINS1 (lines homolog 1)
